Organism: Homo sapiens
Source: Harmonizome dataset CMAP Signatures of Differentially Expressed Genes for Small Molecules
Set type: small molecule perturbation
Association: gene-small molecule associations by differential expression of gene following small molecule perturbation
Measurement: gene expression by microarray

Increased expression (98):
ACSBG2, AKAP11, AKAP12, ANKZF1, AQR, ARHGAP35, ARTN, ATN1, BICRAL, BORCS6, BTBD2, CACFD1, CALD1, CCP110, CCR2, CD1C, CELSR3, CLCN7, CRY2, CSF1R, CTBP2, CXCR4, DGKG, ENTPD1, ENTPD4,
FARP1, FER, FILIP1L, FOLR1, GNAT2, GRB7, GRM8, GUCY1B2, HAP1, HSF1, HTR6, IGHMBP2, IKBKB, IL11, ING4, KCNJ5, KLF7, KRT17, LILRB3, LOC257152, LSS, LST1, MAOA, MAP2K5, MAP4,
MED25, MUC5B, NDUFA5, NF1, NIPAL2, NPIPB15, NR2E3, OTUD3, OVGP1, P2RY4, PAX2, PDK2, POLR2J4, PPARA, PPIL2, PPM1F, PRKAR2A, PTGIR, PVR, R3HDM1, SAMD9, SBF1, SCAI, SERPINB13, SIPA1L1,
SIX1, SLC38A7, SLC7A11, SLCO1B3, SNCA, SOX4, SPATA1, SYCP1, TAOK1, TBCD, TFF2, TLE4, TMPRSS4, TNFRSF21, TRIM10, TTC28, TTLL5, TUBA3C, UBXN1, VIM, ZER1, ZNF37BP, ZNF783

Decreased expression (96):
- ABCC4 (ATP binding cassette subfamily C member 4 (PEL blood group))
- ABHD14A (abhydrolase domain containing 14A)
- ADAM15 (ADAM metallopeptidase domain 15)
- AGO3 (argonaute RISC catalytic component 3)
- ANKS1A (ankyrin repeat and sterile alpha motif domain containing 1A)
- ANO10 (anoctamin 10)
- ANXA1 (annexin A1)
- APPL1 (adaptor protein, phosphotyrosine interacting with PH domain and leucine zipper 1)
- ARID3A (AT-rich interaction domain 3A)
- ATAD3A (ATPase family AAA domain containing 3A)
- ATP13A2 (ATPase cation transporting 13A2)
- BCORL1 (BCL6 corepressor like 1)
- CASP3 (caspase 3)
- CCDC88C (coiled-coil and HOOK domain protein 88C)
- CCNE1 (cyclin E1)
- CDC37L1 (cell division cycle 37 like 1, HSP90 cochaperone)
- CEBPA (CCAAT enhancer binding protein alpha)
- CEMIP2 (cell migration inducing hyaluronidase 2)
- CENPQ (centromere protein Q)
- CISH (cytokine inducible SH2 containing protein)
- CMTR1 (cap methyltransferase 1)
- COCH (cochlin)
- COQ6 (coenzyme Q6, monooxygenase)
- CPTP (ceramide-1-phosphate transfer protein)
- CRYL1 (crystallin lambda 1)
- DBNDD1 (dysbindin domain containing 1)
- DDX31 (DEAD-box helicase 31)
- DHX35 (DEAH-box helicase 35)
- DND1 (DND microRNA-mediated repression inhibitor 1)
- DYNC2I1 (dynein 2 intermediate chain 1)
- EIF5A2 (eukaryotic translation initiation factor 5A2)
- GALK1 (galactokinase 1)
- GLCE (glucuronic acid epimerase)
- GMIP (GEM interacting protein)
- GTPBP2 (GTP binding protein 2)
- GYS1 (glycogen synthase 1)
- H2AC14 (H2A clustered histone 14)
- H2AC8 (H2A clustered histone 8)
- HPSE (heparanase)
- HSD17B1 (hydroxysteroid 17-beta dehydrogenase 1)
- IKZF5 (IKAROS family zinc finger 5)
- IL15RA (interleukin 15 receptor subunit alpha)
- IRF7 (interferon regulatory factor 7)
- KATNIP (katanin interacting protein)
- KCNN4 (potassium calcium-activated channel subfamily N member 4)
- KLHL26 (kelch like family member 26)
- KMT5A (lysine methyltransferase 5A)
- KRI1 (KRI1 homolog)
- KRT13 (keratin 13)
- LAMB2 (laminin subunit beta 2)
- LRRC61 (leucine rich repeat containing 61)
- MACO1 (macoilin 1)
- MAFG (MAF bZIP transcription factor G)
- MED24 (mediator complex subunit 24)
- MMACHC (metabolism of cobalamin associated C)
- MTCL1 (microtubule crosslinking factor 1)
- NBEAL2 (neurobeachin like 2)
- NDRG1 (N-myc downstream regulated 1)
- NES (nestin)
- NKAIN1 (sodium/potassium transporting ATPase interacting 1)
- PACSIN3 (protein kinase C and casein kinase substrate in neurons 3)
- PALS2 (protein associated with LIN7 2, MAGUK p55 family member)
- PCDHB3 (protocadherin beta 3)
- PIP5K1C (phosphatidylinositol-4-phosphate 5-kinase type 1 gamma)
- PPCS (phosphopantothenoylcysteine synthetase)
- PRKX (protein kinase cAMP-dependent X-linked catalytic subunit)
- QTRT1 (queuine tRNA-ribosyltransferase catalytic subunit 1)
- RASSF1 (Ras association domain family member 1)
- RCBTB1 (RCC1 and BTB domain containing protein 1)
- RCOR3 (REST corepressor 3)
- REEP4 (receptor accessory protein 4)
- RFTN1 (raftlin, lipid raft linker 1)
- RNF123 (ring finger protein 123)
- RPL13P5 (ribosomal protein L13 pseudogene 5)
- RPP25 (ribonuclease P/MRP subunit p25)
- RPS6KC1 (ribosomal protein S6 kinase C1)
- S100A4 (S100 calcium binding protein A4)
- SF3A3 (splicing factor 3a subunit 3)
- SLC10A3 (solute carrier family 10 member 3)
- SLC25A10 (solute carrier family 25 member 10)
- SLC25A23 (solute carrier family 25 member 23)
- SLC25A40 (solute carrier family 25 member 40)
- SLC2A8 (solute carrier family 2 member 8)
- SLC46A3 (solute carrier family 46 member 3)
- SLC66A2 (solute carrier family 66 member 2)
- SOX12 (SRY-box transcription factor 12)
- TCTA (T cell leukemia translocation altered)
- TM7SF3 (transmembrane 7 superfamily member 3)
- TMEM115 (transmembrane protein 115)
- TMEM39B (transmembrane protein 39B)
- USP36 (ubiquitin specific peptidase 36)
- USP5 (ubiquitin specific peptidase 5)
- VPS33A (VPS33A core subunit of CORVET and HOPS complexes)
- WDR4 (WDR4 tRNA N7-guanosine methyltransferase non-catalytic subunit)
- ZNF586 (zinc finger protein 586)
- ZNF816 (zinc finger protein 816)

Gene list: artemisinin-7007
